Organism: Homo sapiens
Source: ChEA3 benchmark signatures
Content: genes that go down after a single transcription factor is knocked out, knocked down or overexpressed (GEO study)

Genes (247):
COX7A2, ATP5F1C, CBX5, GUSBP9, TMA7, UBB, MRPS7, RPS3A, PNPLA4, PCMT1, VDAC3, SNORA8, H2AC6, BAGE, SNHG29, ELAPOR1, RPSA, PRIM1, TOB2, MIR1307, H2AC20, SNORA74A, TRMT112, LAMTOR5, SNORA9,
COA1, GUSBP1, FBP1, RPL17, PRKAG1, RPS14, SNORA16A, SNORA3A, RPS15A, SNORD43, CRIP2, RPL3, PFDN5, RPS2, RPL27, SNORA38, MRPL41, RNU1-28P, RPS27A, RPL9, UQCC2, RPL31, METTL9, SUZ12P1, POLR2H,
RPS18, H4C15, SNORD15B, MAN1A2, RPL35A, EEF1G, SCARNA5, ACTR2, STARD10, DKK1, XRCC5, H4C4, ERH, RPS11, COQ4, RPS7, SNORA71C, SNORA38B, SNORA1, POLR3K, TM4SF1, H4C8, ACOT13, RPS25, CCNG1,
EIF3F, CKS2, RNU1-3, SNORA10, SNORA24, CKS1B, COX6A1, SNORD13P3, TIMM8B, EEF1A1, RHOD, RN7SL1, ATP5MK, SLC25A6, RPL34, SNORA60, MCM7, PPT1, CENPN, SNORA49, IGFBP5, EIF4B, H2BC5, PLCG2, DPY30,
PARK7, H3C11, H4C2, TRIM37, AKT1, MED31, SNRNP25, TMEM183A, TERC, RPL7, SNORD104, SNRPD2, H2AC21, SNORA68, COX16, EIF3M, TDRD3, SDHC, RPS27, UQCRQ, PFN2, SLC25A5, ETNK2, MYL6, RNU4ATAC,
SCARNA6, EFHD1, PHPT1, XRCC6, RSL24D1, CRACR2B, RPS16, RPS6, GUSBP3, EIF3E, UBL5, SNORA21, MRPS11, RPS3, CDK2AP1, RNU2-1, MSX2, NEDD8, QARS, UXT, RPL15, ATP5MG, RPLP0, ANAPC15, H2AC8,
MALAT1, UQCRC2, RPL24, ANXA6, H1-5, CMBL, SNORA23, H1-3, RPS21, RRM1, NDUFA6, GINS2, SNORD6, PREX1, SLX4IP, RPL18, SNORD74, RAN, POLR2K, GAGE12C, RPS17, APEX1, H4C14, SNORD94, RPS8,
SNORA20, EEF2, EIF3L, GET3, SMIM11, PRDX1, SF3B6, SNORA31, SLC38A1, BAGE3, H4C12, TMEM191B, DNPH1, RPL6, RPL21P28, EIF3H, RPL10A, NDUFA2, RPL35, NPY1R, RN7SK, H1-4, VMP1, RPL37A, SCARNA4,
ETFA, SNORA50A, HNRNPC, SPDEF, SELENOF, AP1S1, RPL5, SNORA4, RPS5, RPS20, TMEM14B, GSTM3, SUZ12, SNORD46, GUSBP2, MRPL11, SNORA37, COX7C, LSM3, RNA18S5, RNU4-1, H2AC7, RPL32, H3C7, RPL29,
H4C3, BAGE4, RPL23A, MAPK9, SNORA70, H4C5, LSM5, BAGE5, SNORA71B, MRPL3, FBL, H1-2, RBBP7, TMEM106C, SNORA57, PFDN4, BAGE2, VKORC1, SLC38A2, SCARNA16, RPSAP19, SNORD3D

Experiment: POU1F1 OE HUMAN GSE64101 CREEDSID GENE 2931 DOWN
